Gene list: A549 BMS-536924 10NM 24H
Species: Homo sapiens
Database: Enrichr library Sciplex Drug Perturbation Signatures 2025
Set type: genes differentially expressed after treatment with a drug or compound
Resource: https://jaspar.elixir.no/

Up-regulated or higher (500):
CD46 PTPN14 CADPS2 MCM8 PDE4B MB21D2 STX8 KDELR1 HPCAL1 CDC42BPA HSP90AB1 DTNB FAM120A RPL30 RBMX SNRPB AFG2A CRLF3 CHD3 CBX1 LYRM4 MGST1 CUL4B KRT18 PROC
CAMSAP2 MEGF8 METTL15 LDHA EPN2 FGD6 FYCO1 CEP128 UCHL1 PEMT NIN LMAN2 DDX18 RANBP17 SETBP1 NHS BSG LANCL1 PRXL2A ST3GAL1 KIF18A CALM2 ERCC3 CDKL1 SCD
TXNRD1 ADAM9 NRCAM PARD6B OSBPL8 CBX3 PANK2 OSBPL1A MYO1B PHIP MYO10 VAC14 RPL39 SETX PTPDC1 MYOF S100A10 INVS BRCA1 DIP2B TMEM120B CBX5 GNAQ RBBP7 CMIP
DSPP LRP8 PTPRG EIF3E CCDC88A MRPL1 RPS15 PRC1 ATAD5 FBXO22 ARL4C GYS1 RNF43 MTA3 KIDINS220 SHMT1 CTNNB1 EIF2AK4 ASPM AKR1C2 UBR4 TMOD3 PIK3R1 SLC6A6 CNTLN
TK1 PPIB MRPL41 ABI1 TCF7L2 CYP24A1 ALDH3A1 PARK7 SAMD11 TGIF1 TOP2B NPRL3 NR6A1 ACTR1A HMGA2 LARP1 COP1 ASH1L CLSTN1 CENPP XPO1 SND1 AGAP1 GIGYF2 ZNF638
MARCHF7 SAV1 DIS3L VTI1A RCOR1 SAMD1 ERLIN2 FLNB SYNCRIP BIRC5 ANP32A USP14 QKI KNTC1 SDC1 URB1 REST CCT5 YIPF6 TUBA1B PRR11 ANK2 TRIO LOC112694756 BANP
RPL10A CENPU KDM5C IPO5 TRIML2 NRP1 PCDHB11 XRCC6 INPP4A NDUFS8 HSPA5 RPL19 SLC25A33 CNTN1 ACTN4 RPL27A MICAL3 GNPDA1 CLASP2 ANP32B ANLN PDCD11 DYNC2H1 SLIT3 RPS8
WWC1 ZFC3H1 GPBP1 EPRS1 QSER1 FTO TNFRSF10A PDIA6 MED13L FKBP3 PPP2R5A BZW2 RPL4 HSPH1 MAP3K1 TRERF1 RNF38 HNF4G RNASE3 CLYBL BMPR2 CLTC SLC7A5 WDR4 CCT2
TLK1 SMIM44 PSMB5 SLC12A2 GPX2 PICALM ATP5MC1 LSM2 DST TEAD1 ZDHHC5 PKP4 HACD2 IARS1 ZNF518A MAML3 KIF21A ZC3H7A NFATC3 RACK1 TLE1 DCTN4 CLNS1A CENPF ATP2A2
COX6A1 ZNF260 SLC39A11 TOP1 ZDHHC9 NQO1 RPS15A PDCD6 AREG YME1L1 PABPC1 CLIP1 TNPO3 EXOC4 CLINT1 TERF2 ZNF516 SRRM2 GPD2 PTPRJ NAA25 ACLY SORT1 EIF4G1 DNA2
SYNGR2 CHD8 ZNF562 NUP160 ANXA1 SMYD3 CPNE8 RAB10 MBNL1 TNFRSF1A FLOT1 BPTF NFE2L2 SLC7A11 ARID1A DSTYK SLC25A2 FTL MAP1B EGLN1 KIF2A HSP90AA1 TMCC1 SLC7A7 POLK
RNF103-CHMP3 TUBB NEBL PFKFB3 KIF11 METTL16 XPO4 TUBB4B KLF13 HOMER2 DLG1 LUC7L3 IGF2BP3 GPR39 PLEC KPNB1 FDFT1 TCERG1 H1-10 DEK CCDC138 MACF1 GOLGB1 KMT2C SFTPA2
MAP7 ARB2A FANCA POLR2L CDK6 CDC16 RPS17 SETD5 IGF1R MPP3 RTF1 ACACA ZDHHC2 RPLP1 GAPDH TPX2 DOCK5 CALR UBR5 BLMH FTH1 PUS7 MYO1E BCKDHB RPS19
ATP13A3 SLC3A2 GCLM CEP192 CARMIL1 ZFP14 FARP1 ENO1 CRTC3 NSD2 USP7 STAT1 SRC APPBP2 DIS3L2 FNDC3B COXFA4 HEATR1 GNB1 PLS3 ALDH1A1 TMSB10 TTLL7 AAK1 CRK
USP34 SEMA3A PLCH1 ZFYVE9 ELF2 EIF3M ABTB3 THADA ARL5A RTN3 AP2B1 RBM20 RPS7 SEC24B RPS5 MKI67 HECTD1 DEPDC1B IPO8 CCND1 ZCCHC2 TNS3 SUZ12 BCL2L1 MRTFB
FOXRED2 MRTFA FAF2 CAPZB PIP4K2A NFIB ILF3 PDE10A PIAS1 TANC1 TGOLN2 EIF4G2 RNF216 ABHD2 PPP2R5E VGLL4 CBFB ASB7 MGAT5 CENPE NDUFA12 CHD4 PGRMC1 PTGES3 SLC23A1
IMMP2L CMSS1 NT5C3A USP54 ITFG1 WIPF2 USO1 UBL4A PHF14 MARCHF6 PDS5A LRP6 LRIF1 MMS22L CHN1 MYO9A LIMCH1 UBR3 ATXN7L1 STYXL1 STK4 RBFOX3 HNRNPU CAMKMT EZH2
KIF23 ZGRF1 ITPR3 AP1B1 WASL ZNF367 CCT7 PRKDC VRK2 KTN1 SRPK2 WDR33 GALNT10 HDGF CEMIP2 PLAA IL6R JAK1 QARS1 GTF2I KRT8 CCT3 ZNRF3 SLC35F3 FARS2
SPTBN1 LMNB1 TRAP1 VPS72 RPS6KA3 NCOA7 IGF2BP1 FAM169A MYH10 RAB34 GSTCD RPL5 FBXO17 ASRGL1 KIF1C DIDO1 MPHOSPH9 SIPA1L3 LTBP1 TPT1 PDE6D RASEF PDLIM5 DPY19L1 ZNF618
NCAPD2 AK1 CDCA2 SEPTIN11 KRT81 KRT7 ABCC2 HSP90B1 CHCHD3 DTL NUP153 TSKU SMAD6 ANAPC7 HNRNPH1 PKM SDHA SPPL2A LRRTM4 UBE2D3 DAG1 LAMB1 RPS28 PBX1 VCP

Down-regulated or lower (500):
ABCA3, ABCC1, ABCC3, ACIN1, ACYP2, ADAM17, ADGRG6, AFF4, AGO3, AGR2, AHI1, AHNAK, AK2, AKAP10, AKAP13, AKR1B10, ALG13, AMFR, ANK3, ANKAR, ANKRD44, ANXA11, ANXA13, ANXA4, AP3S1,
APP, ARHGAP12, ARHGAP26, ARHGAP32, ARHGEF28, ARID1B, ASCC1, ASPH, ATE1, ATG10, ATP1B1, ATP1B3, ATP6V0A1, ATP6V1A, ATP8B1, ATRN, ATXN2, AVPI1, BBX, BDNF, BIRC6, BMPR1B, BRAF, BRMS1L, C5,
CA12, CACNA1D, CACNA2D1, CACNG8, CALCOCO2, CALU, CAPRIN2, CARD8, CBR4, CCAR1, CCDC91, CCNY, CD109, CD2AP, CD44, CD55, CDC25C, CDC27, CDR2, CDYL, CEACAM6, CEP104, CHGB, CHORDC1, CLASP1,
CLIP2, CLU, CMTM8, CNKSR3, CNNM1, CNTNAP3, CNTNAP3B, COL4A5, COMMD1, CORO1C, CORO2A, CP, CPEB2, CPLANE1, CPLX2, CPSF7, CPT1A, CREBBP, CRTAC1, CSGALNACT1, CSNK2A2, CSTPP1, CTBP2, CUX1, CWC27,
CYB5B, CYBA, CYSTM1, D2HGDH, DAPK1, DARS1, DENND4A, DENND4C, DNAAF9, DNAJB14, DNAJC1, DNAJC7, DOCK9, DSCAML1, DYRK1A, EFNA5, EFTUD2, EHBP1, EIF1, EIF2AK1, EIF2AK2, EIF2B3, EIF2S2, EIF3F, EIF3L,
EIF4EBP1, EIF5B, ELMO1, ENOSF1, EPB41L1, EPS8, ERC2, ERRFI1, ETFA, ETNK1, EVA1C, EZR, FAM114A1, FAM13B, FAM168A, FAM193A, FAM20B, FAM222B, FBXL17, FCGBP, FCHSD2, FGA, FGFR1, FGL1, FKBP5,
FLVCR1, FN1, FOSB, FOSL1, FRMD3, FRMD5, FRYL, GALM, GDA, GFPT1, GKAP1, GLS2, GLTP, GLYR1, GOLGA2, GOLGA4, GPATCH8, GPC6, GPCPD1, GPRC5A, GPRIN3, GRAMD1A, GRAMD1B, GRB2, GSR,
HADHA, HDLBP, HECTD4, HGD, HIBCH, HIF1A, HIP1, HM13, HSPA9, IGFBP3, IGFBP4, IGSF1, IGSF11, IL18, ILF2, IMMT, INF2, IQGAP2, ITCH, ITGA3, ITGB1, ITGB5, JARID2, KANSL1, KATNIP,
KDM3B, KDM4B, KIF5B, KIFC3, KLF5, KLHL23, KPNA6, KRCC1, KYNU, LARP4B, LGR4, LIPH, LLGL2, LPAR1, LPGAT1, LRP10, LRRC23, LTBR, MACO1, MAP3K20, MCU, MED12, MED13, MEF2D, METTL2B,
MGA, MGLL, MIER1, MIS18BP1, MKLN1, MLLT10, MLLT3, MMD, MORF4L2, MROH1, MSI2, MTCL2, MTMR12, MTUS1, MUC5AC, MUC5B, MUSK, MVP, MYADM, MYO19, MYO1D, NCAPG2, NCKAP5, NDEL1, NECTIN2,
NEDD4, NEK7, NF1, NFIA, NIPSNAP2, NOP2, NOSTRIN, NOVA1, NPEPPS, NR4A2, NRG1, NRP2, NSD3, NSMCE2, NT5C2, NUCB1, NUDCD3, NUDT19, NUP133, OLA1, OPHN1, OSBPL10, OXSR1, P4HB, PALLD,
PAPOLA, PAPPA, PAQR5, PARD3B, PATJ, PAWR, PCED1B, PCNP, PDCD4, PDE1C, PDE3A, PDE4D, PDE8A, PDE8B, PDK4, PDXDC1, PEAK1, PER2, PFN1, PGAP2, PHACTR2, PHGDH, PHLDB2, PHYKPL, PIK3C2A,
PITPNA, PITPNC1, PLAUR, PLEKHA5, PLPP1, PMEPA1, PMPCA, POLR2A, PPARG, PPFIA1, PPM1B, PPP4R1, PPP6R1, PRKCA, PRKCE, PRKCSH, PRPF6, PRPF8, PSMA4, PSME4, PTBP3, PTGR1, PTGS2, PTK2, PTPN12,
PTPN2, PTPRA, PTPRM, PUM1, R3HDM1, RAB1A, RAB6A, RABEP1, RAD51B, RAD54L2, RAI1, RALGAPA1, RALGAPA2, RALY, RAP1B, RAP1GAP2, RAPH1, RBFOX2, RBM23, RBM26, RBM33, RBM39, RBM6, RBPMS, RECQL,
RFX3, RHEB, RHPN2, RIC8B, RIN2, RIOK3, RNF145, RNF19A, RORA, RPAP2, RPL36A, RPN2, RPRD2, RPS10, RPS16, RPS20, RPS24, RSF1, S100PBP, SCAMP2, SCAPER, SCFD1, SCFD2, SCMH1, SDCCAG8,
SEC13, SEC16A, SEC63, SEL1L3, SEPTIN10, SERPINA2, SERPINE1, SESTD1, SEZ6L2, SFMBT2, SH2D4A, SH3D19, SH3KBP1, SHANK2, SHLD1, SHTN1, SKIL, SLC22A23, SLC38A1, SLC6A4, SLC9A8, SLTM, SMAD2, SMAD5, SMG6,
SMOX, SNAP25, SNX13, SNX6, SP100, SPAG1, SQSTM1, SRFBP1, SRPK1, SRSF11, STAG2, STAT6, STRN3, SURF4, SYNE2, TACC2, TAF1, TANC2, TAOK3, TAPBP, TBC1D20, TBC1D22A, TBC1D8, TC2N, TCEA1,
TCF20, TCF25, TDRD3, TENT4A, TFPI, TGFBR2, THRB, THSD4, THSD7A, TIAL1, TLK2, TM4SF4, TMED3, TMEM117, TMEM156, TMEM181, TMTC2, TNFRSF10B, TNFRSF10D, TNPO1, TNRC6B, TP53, TPCN1, TPD52L1, TPM1,
TPM4, TRAF3, TRAK1, TRIOBP, TRIP12, TSC22D1, TSPAN14, TUG1, UBA2, UBE2B, UBE2H, UBE2N, UBP1, UBQLN1, UHRF2, UNC13B, USP12, USP3, USP32, USP47, USP8, UVRAG, VAMP2, VCAN, VCL,
VPS35L, VPS36, VPS54, VSIG10, WDR44, WRN, WSB1, WWOX, WWP1, XPNPEP1, YWHAQ, YWHAZ, YY1, ZBTB20, ZBTB7A, ZC3HAV1, ZCCHC7, ZFHX3, ZMAT4, ZMIZ1, ZNF146, ZNF609, ZNRF1, ZSWIM5, ZSWIM6
